Organism: Homo sapiens
Source: Enrichr library LINCS L1000 Chem Pert
Set type: genes differentially expressed after treatment with a drug or compound
Resource: https://clue.io/

Up-regulated or higher (94):
AAGAB, ABCB6, ABCC6, ABCC8, ABI2, ADA, ADAM10, ADAMTS8, AKIRIN2-AS1, ALDH1L1, ARFIP1, ARHGAP19, ARHGAP22, ATP6V0A2, BAIAP2, BTF3P11, C2orf72, CACTIN, CAST, CCNB1, CCR1, CD40, CLCNKB, CMPK1, COCH,
COL19A1, COX7C, CPNE3, CSK, CTTN, CYP2J2, CYP2R1, DDX31, DGCR6L, DHX38, DPF2, DPYSL4, DSN1, EDEM2, EIF5, ERG28, EXT1, FPGS, GNAT1, GOLGA2, HNRNPA3, HTR3A, HUNK, HUS1, IFNW1,
IGFBP6, IL16, INF2, ING1, IRF1, ITCH, ITGA2, ITGBL1, JPH3, KCND3, KCNF1, KIF17, KNG1, KRIT1, L1CAM, LHCGR, LMX1B, LOC100508797, LPAL2, NPHS1, NPHS2, NPM1, NPPB, NR4A2, NRF1,
OGT, OR7A5, PGGT1B, PIGF, PRC1, PTMA, PTPN21, RETSAT, RPAP1, RRP12, SERPINE1, SNHG20, TALDO1, TANC2, TIMM22, TMPRSS11D, UBQLN2, VAMP2, ZNF646

Down-regulated or lower (51):
- ABHD2 (abhydrolase domain containing 2, acylglycerol lipase)
- ADARB1 (adenosine deaminase RNA specific B1)
- ALDOA (aldolase, fructose-bisphosphate A)
- AP3S2 (adaptor related protein complex 3 subunit sigma 2)
- APOE (apolipoprotein E)
- ASAP3 (ArfGAP with SH3 domain, ankyrin repeat and PH domain 3)
- B3GALT1 (beta-1,3-galactosyltransferase 1)
- BNC2 (basonuclin zinc finger protein 2)
- CALM1 (calmodulin 1)
- CALML5 (calmodulin like 5)
- CAPN2 (calpain 2)
- CARTPT (CART prepropeptide)
- CCL18 (C-C motif chemokine ligand 18)
- CCL19 (C-C motif chemokine ligand 19)
- CCL5 (C-C motif chemokine ligand 5)
- CENPM (centromere protein M)
- CETN3 (centrin 3)
- CLEC1B (C-type lectin domain family 1 member B)
- COPZ2 (coat protein complex I subunit zeta 2)
- CORO1A (coronin 1A)
- CREB1 (cAMP responsive element binding protein 1)
- CRNN (cornulin)
- DCAF6 (DDB1 and CUL4 associated factor 6)
- EEF1D (eukaryotic translation elongation factor 1 delta)
- EHD1 (EH domain containing 1)
- ENPP1 (ectonucleotide pyrophosphatase/phosphodiesterase 1)
- ESR1 (estrogen receptor 1)
- ESS2 (ess-2 spliceosome associated protein)
- FAM120A (family with sequence similarity 120 member A)
- FKBP4 (FKBP prolyl isomerase 4)
- FUBP1 (far upstream element binding protein 1)
- GABRA4 (gamma-aminobutyric acid type A receptor subunit alpha4)
- GBX2 (gastrulation brain homeobox 2)
- GDI2 (GDP dissociation inhibitor 2)
- GNA11 (G protein subunit alpha 11)
- GOLGB1 (golgin B1)
- HSPH1 (heat shock protein family H (Hsp110) member 1)
- IGHM (immunoglobulin heavy constant mu)
- ITSN1 (intersectin 1)
- KDM5A (lysine demethylase 5A)
- LINC00574 (long independently transcribed non-coding RNA 574)
- MELK (maternal embryonic leucine zipper kinase)
- NCK2 (NCK adaptor protein 2)
- OAS1 (2'-5'-oligoadenylate synthetase 1)
- PACSIN3 (protein kinase C and casein kinase substrate in neurons 3)
- SDHAF3 (succinate dehydrogenase complex assembly factor 3)
- SLC25A16 (solute carrier family 25 member 16)
- SMYD3 (SET and MYND domain containing 3)
- TNFRSF4 (TNF receptor superfamily member 4)
- TSKU (tsukushi, small leucine rich proteoglycan)
- ZNF586 (zinc finger protein 586)

Gene list: CPC016 A549 24H-amodiaquin dihydrochloride dihydrate-10.0
